Set: Anabolic Cheddar Cheese Consumption GSE163279 1
Species: Homo sapiens
Database: Enrichr library RNAseq Automatic GEO Signatures Human
Study: GSE163279
Set type: genes differentially expressed between conditions of a GEO RNA-seq study

Up-regulated or higher (250):
AC091492.2, ACVR2A, ADIPOR1, AGL, AIG1, AKAP11, AKT2, AL022067.1, ALAS1, ANAPC5, APOE, ARHGEF7, ARID2, ARK2N, ARSK, ATF4, BCKDK, BSCL2, BZW1P2, CACUL1, CALU, CAPZA2, CASP8AP2, CASZ1, CCDC25,
CCNL2, CCT6B, CELF1, CEP43, CEPT1, CFAP298, CHMP4B, CIART, CIRBP, CIRSR, CNNM4, COL15A1, COX11, COX20, COX7B, CREB5, CSNK1A1, CTD-2033A16.2, CYP2J2, DCAKD, DDX6, DENR, DNAJC8, DNM1L, DSTN,
DUSP14, EIF5A, EMSY, ERCC4, EXTL1, EYA3, FAM204A, FAM20C, FAN1, FEZ2, FKBP7, FUNDC2P2, GART, GET1, GLUD1P2, GMEB1, GMPPB, GNG10, GPN1, GRWD1, GTF2H2B, HCFC1R1, HDHD5, HEATR5A, HEMK2,
HINT1, HMGB1, HMGCL, HNRNPL, HNRNPR, HSPB3, IDH1, IDI2, IFT54, ITGB1BP1, ITGB1BP2, ITGB6, JAGN1, JPH2, KATNB1, KLHL23, LARGE1, LDB3, LRRC40, LSMEM1, MAGED2, MAGEF1, MAP7D1, MASP1, MATR3,
MDM2, MED19, METTL14, METTL21A, MGST3, MICU1, MOSPD2, MRC2, MSL3, MT-ATP6, MT-CO3, MT-CYB, MT-ND4L, MTATP6P2, MTCO2P22, MTF2, MTND2P28, MTREX, MUSTN1, MXRA5, MYH6, MYNN, NAA15, NAA30, NAXE,
NCOA1, NDEL1, NDUFAB1, NDUFAF4, NDUFAF5, NDUFS8, NEK1, NFIX, NLN, NUDT22, NUP155, NUS1, OGT, OTUD6B, PAIP2, PAK2, PARK7, PBDC1, PDS5B, PDSS2, PGGT1B, PGPEP1, PHF20, PHF21A, PIGX,
PKN2, PLCB1, PLN, PM20D2, PMVK, POC5, POFUT4, POLR3B, POLR3E, PPA2, PPIG, PPIH, PREPL, PRPF39, PTPDC1, PTS, RABGEF1, RACGAP1, RAPGEF2, RBFOX2, RBL1, RBM14, RBM24, RECQL5, RFC3,
RNF14, RP11-110J1.2, RP11-402J6.3, RP11-618N24.1, RP11-680G24.4, RP11-793H13.10, RP11-864I4.1, RPUSD2, RRAS2, RUFY1, S100PBP, SBK1, SEC14L5, SENP1, SENP5, SETD3, SFPQ, SGSH, SIAE, SIRAL1, SLC2A5, SLC4A7, SLMAP, SMCO1, SMDT1,
SMPX, SMYD1, SNX1, SNX29, SPAST, SPDL1, SPON2, SRP9, STAG3L3, STAU2, SUGP2, SYNPO2L, TAB2, TANK, TCTN3, TDRD3, TEAD1, TFDP1, TMA7, TMED7-TICAM2, TMEM165, TP53BP1, TUBBP1, UBA5, UBC,
UBE2D4, UBE2V2, UBIAD1, UPF1, USP1, VMA21, VPS26A, VTI1B, WDR33, WIPI1, WWP1, YTHDC2, ZBTB6, ZDHHC21, ZNF100, ZNF146, ZNF174, ZNF32, ZNF41, ZNF449, ZNF506, ZNF555, ZNF566, ZSWIM1, ZXDB

Down-regulated or lower (250):
ABCA5, ABCA9, AC016739.2, AC138969.4, ACOT8, ACTG1P12, ACTG1P4, ADAMTSL3, AHSA2P, AMDHD1, AMER1, ARFGAP1, ARHGAP10, ARHGEF11, ARL6IP1, ASTN2, ATP13A1, BAG5, BCLAF1, BMP5, C1QC, C1R, CARD19, CARHSP1, CBL,
CCDC85C, CD74, CD99L2, CDR2, CEP250, CHAMP1, CHKB, COG7, COL4A3, COMT, CPNE2, CPSF1, CROCC, CRY2, CRYZ, CSAD, CSGALNACT2, CSNK1D, CTSS, CYBA, DAZAP2, DDIT3, DDRGK1, DHTKD1, DNPEP,
DNTTIP1, DPP9, DUS1L, DUS3L, DUSP28, DVL1, DYRK4, FAM174A, FAR2, FAU, FBXW11, FKBP4, FMNL1, FURIN, FYN, GAK, GATD3, GBP4, GIGYF1, GLUL, GPN2, GPR157, GPRASP1, GSTT2, GTF2IP20,
GTF2IRD2, GTF2IRD2B, H3-3B, HDAC10, HERC2P2, HEXB, HINFP, HLA-DPA1, HLA-DRB1, HLA-E, HOOK2, IDO1, IFI6, IFIT2, IFIT3, IFITM1, INPP5K, INTS3, INTS5, INTU, JADE2, JMJD8, KANK3, KAT2A, KDM6B,
KIDINS220, KMT2B, KMT5B, KPTN, KTI12, LARP1, LATS2, LBX1, LGALSL, LRRC37A2, LY6E, MAF1, MAN2A2, MAN2C1, MBTPS2, MCFD2, MCRS1, MEAF6, MED12, METTL22, MINK1, MIPOL1, MKRN1, MLLT6, MMS19,
MOV10, MS4A4A, MTCH1, MYDGF, MYO9B, NADSYN1, NBEAL2, NIBAN1, NISCH, NLRC5, NOPCHAP1, NPRL3, NUP85, OAS2, OBSL1, OSBPL5, PARG, PARN, PDE2A, PDIA3, PDK3, PEAK1, PHF8, PI4KAP1, PIGQ,
PILRB, PKD1, PKD1P6, PLCG1, PLOD3, PNPLA6, PNPLA7, PPFIBP2, PPP1R12C, PRKAG2, PRKRIP1, PRPF6, PTGER4, PTPRS, PUM3, PUS3, QTRT1, RAB11B, RAB22A, RAVER1, RER1, RIN2, RNF139, RP11-426L16.10, RP5-877J2.1,
RP5-972B16.2, RPL7P3, RPS27L, RXYLT1, SARAF, SCD5, SCRIB, SDHAP1, SENP3, SERPINI1, SETD1B, SGSM3, SH2D3C, SHISA5, SHLD1, SKI, SLC15A3, SLC43A2, SLC46A1, SMARCC2, SMN2, SNAP29, SNAPC4, SORBS3, SPRYD3,
SQOR, SRPRA, SRRT, STAB1, STAT3, STAT5A, STRN4, SUMO2P1, SUN2, SYT11, TANC1, TAP2, TAPBP, TBC1D8B, TDRD7, THSD1, TLR3, TM7SF2, TMEM128, TMEM179B, TMEM184B, TMEM185B, TMEM259, TMEM62, TMEM87B,
TOM1L2, TRIM13, TRIM21, TRIM22, TSC2, TSC22D1, TUBGCP4, TYK2, UCP2, USF2, USP6, UTP25, UVRAG, VPS13B, VRK3, WARS1, ZDHHC8, ZMIZ2, ZNF410, ZNF549, ZNF558, ZNF561, ZNF655, ZSCAN18, ZYX
